Organism: Homo sapiens
Source: Harmonizome dataset NIBR DRUG-seq U2OS MoA Box Gene Expression Profiles
Set type: drug perturbation
Association: gene-drug perturbation associations by differential expression of gene following drug perturbation
Measurement: gene expression by RNA-seq

Increased expression (4):
TNF, RPL37, HBG2, PLAC8

Set: BF-97-LS55_0.1uM
Dose=0.1uM, Peptide Deformylase (PDF) Inhibitors targeting PDF (Novartis)
